Set: H6PD_KO_GDS3195_602_mouse_Skeletal muscle - Soleus
Species: Mus musculus (genes given as human orthologs)
Database: Harmonizome dataset GEO Signatures of Differentially Expressed Genes for Gene Perturbations
Study: GDS3195
Link: http://www.ncbi.nlm.nih.gov/geo/query/acc.cgi?acc=GDS3195
Set type: gene perturbation
Association: gene-gene associations by differential expression of gene A following perturbation of gene B
Measurement: gene expression by microarray

Increased expression (244):
A4GALT, ABHD5, ABTB3, ACSF3, ACTG1, ACTR1B, ADAMTSL4, ADCYAP1R1, AGPAT2, AHNAK2, AKAP14, ALB, ALDH3B1, ANGPTL6, ANKRD1, APOA2, ARAP2, ARHGAP15, ARHGAP9, ATF5, ATP1B4, ATP6V1D, AVIL, B3GALT4, B4GALT6,
BPIFC, BPTF, BRS3, BTAF1, BTBD17, CA9, CARNS1, CD68, CDC50B, CDH6, CEP290, CES5A, CFAP52, CHAC1, CHKA, CIMAP1B, CLIP2, COPS9, CPEB1, CTDP1, CUL7, CYP4F2, CYTL1, DHCR7, DHRS1,
DNAJB9, DRAM1, DRD4, DSEL, DUSP18, DUSP3, DYNC2H1, EFNB3, EGR2, ERBB4, ERMAP, EVX2, FABP7, FAIM, FAM229B, FBP2, FBXL4, FBXO32, FEZ1, GALR3, GATD1, GBA2, GIPC2, GMPR2, GOT1L1,
GP1BA, GPCPD1, GPR34, GPR37L1, GRAP, H1-10, HCK, HDC, HECA, HES1, HES3, HLA-DRA, HLA-DRB5, HOXB9, HTR1B, ID1, IFFO2, IGSF1, INSIG1, IP6K2, ITGA9, KCNAB2, KCNC1, KCNE5, LACC1,
LCN8, LDHC, LEMD2, LHX5, LOC101929327, LOC728637, MAMDC2, MANF, MARCHF3, MBOAT4, MCRIP1, MDH1B, MEGF10, METTL1, MFSD2B, MITF, MLH3, MME, MMP11, MOSPD3, MPEG1, MTHFD2, MVP, MYH3, MYMK,
NAT1, NAT14, NDRG4, NHSL1, NLGN1, NPR3, NQO1, NUAK2, NUDT16, ORC6, OSR1, OXT, P3H2, PADI2, PBK, PCGF2, PDE1B, PGC, PHC1, PIP4K2A, PIPOX, PITX1, PLA2G2F, PLG, PPM1J,
PPP1R3D, PPY, PRDM6, PRDX6, PRIMA1, PRKG2, PSMD5, PTH1R, PTPN18, PTS, RABL2A, RABL3, RBM10, RBMXL2, RBP1, RBP4, RBPJ, REG4, RHBDL1, RIGI, RIIAD1, RPL17, RPS6KA6, RRN3, RTN4RL2,
SAMD11, SAMD4B, SCNM1, SCUBE2, SDCBP, SEC22C, SELENOS, SEPTIN1, SERPINA1, SFRP1, SIRT6, SIX5, SLC27A5, SLC41A2, SLC47A1, SLFN12L, SMAP1, SMIM3, SMNDC1, SMOC1, SMURF1, SP6, SPDEF, SPICE1, SPIN4,
SPSB4, SPTY2D1, SREBF1, SRP54, ST14, SYCN, SYNJ1, TBX1, TCEAL7, TECRL, TIMP1, TLR2, TLR7, TMEM102, TMEM132E, TMEM232, TPCN1, TRAM1L1, TREML2, TRIM29, TRIT1, TRMT10A, TSFM, TTC22, TTLL3,
TTR, TUBB4A, UBA5, UBE2I, UCHL1, UNC5A, USP53, VAV2, VSIG8, WAS, WSB1, ZBTB12, ZDHHC11, ZDHHC18, ZFP3, ZNF205, ZNF316, ZNF541, ZNF76

Decreased expression (233):
FRZB, CLEC14A, AMPD1, CHST15, FZD4, PARVG, DDIT4, DYSF, HOXB6, H6PD, PCDHB11, NSDHL, MPZ, MRPL55, USP9Y, MYO1H, ECT2, STRADA, TXNDC5, PTTG1, CLU, ALDOB, SYBU, MAVS, ALOX12,
DNAJC12, TCAIM, TMEM126A, LYVE1, DIS3L, PTPRR, GMNN, EXOC3L2, C8B, BRCA2, FBXL15, RBFOX1, ADAMTS8, SUOX, ALDH4A1, PLD1, RANBP6, GOLGA7B, VPREB3, MAL, PPP2R5B, SULF1, H3C3, ASGR2, RYR1,
SLAIN2, DECR1, DYDC2, CGN, CLDN11, BDH1, UBE2T, TFRC, PCYT2, BTG2, RHOT2, PAK1, UGT8, CRHR2, MOXD1, ST3GAL3, ADPRHL1, SLC16A5, HSPH1, CAPN1, EMILIN2, TINAGL1, SLC34A2, NGB, TMEM69,
GSTO2, SMCO2, PPP1R14C, RNF152, ANO8, COX6B2, PNPO, MBP, GPX3, CNFN, TMEM74B, EPHA2, CAPG, UNC13C, STMN2, ASPA, TFR2, SNCA, ABHD8, DYNLT4, LSM11, SLC22A3, LMCD1, CHRND, FGL2,
POR, SPTLC1, LIMA1, GDPD3, MPP4, FOS, GJA8, HYKK, RGS18, HINT2, LARP4B, TTC19, SLC40A1, EIF2AK2, BUB1B, STOM, NET1, SQLE, ACOT7, ATP1B2, SLC27A4, MYOZ1, ERCC6L, HPS4, EGLN3,
MGST3, UTS2R, KCNB1, ISYNA1, SLC15A5, MAD2L1BP, PRR11, SMIM8, IVD, GRAMD2B, TMEM86A, ALAS2, ACTR3B, TMEM106A, GIPC3, SEH1L, ZNF668, SFI1, LDHD, SLC26A5, PPARA, TBXA2R, SPECC1L, TECR, SOX9,
HMGN1, CASP6, DEPDC1, RSKR, CISH, TMEM160, MOV10L1, PIGX, PDE7A, KRTCAP3, GPBP1, DDIT4L, BCOR, R3HDM4, TAB2, AMY2A, CIB2, ART5, ATP6V1E1, CAPN11, DENND6A, ECM1, IL17RB, GSTK1, GADD45G,
NPL, NR1D1, DNAJC28, FAM171A1, GPR45, CSTF2, ICAM1, RCAN2, PTPRZ1, LRTM1, PTGER2, HDAC5, ADRA2C, THSD1, KRT76, CTRB2, CELF5, TRIM36, LONRF1, CUEDC2, MYBPC2, ASB15, SELP, KCTD16, TRIM13,
LRG1, MCEE, SH3RF2, VPS52, RHOU, SLC30A2, PTPA, SLC22A6, FAM78A, OTOS, CACNA1S, FOLR2, B4GALNT1, DPF1, MPO, AMD1, LENG1, DACH2, CLEC3B, PHKG1, NFIL3, USP2, VIT, IGDCC3, SV2B,
SLC39A14, CST7, PNPLA7, ABCB6, IRF8, DNAH11, SLC16A14, HP
